# NR1H4 knockdown 96h HCC515

Organism: Homo sapiens
Source: Enrichr library L1000 Kinase and GPCR Perturbations
Set type: genes differentially expressed after knockdown, knockout, mutation or overexpression of the named gene
Resource: https://clue.io/

Up-regulated or higher (300):
AAMP, ABL1, ACHE, ACSBG1, ACTB, ADAM12, ADAP1, ADARB2, ADGRL4, AGAP2, ANAPC2, APC2, APOL3, APOL5, ART1, ASCL2, ASCL3, ASIC3, ASPM, ASPSCR1, ATG10, ATXN7L1, BCAT2, BEGAIN, BICRA,
BMP10, BNIP1, BOLA1, BTG4, C2CD2L, CACNA1S, CACNB2, CACNB4, CALD1, CAPZB, CASP5, CBLB, CCDC70, CCNB1, CCNO, CCT8, CD101, CDC7, CDH7, CDK5R2, CENPC, CEP43, CHMP6, CHP2, CIB2,
CIITA, CLCN2, CLN6, CLUH, CMKLR2, CNNM1, COL1A1, COPS2, COPS3, COQ7, COX10, CSH2, CSN1S1, CSPP1, CSRP2, CTBP2, CTC1, CYRIA, DUSP26, DYSF, E2F6, EEF1A1, EGLN2, EIF1, EIF2B3,
EIF3M, ELSPBP1, EPB41L5, EPM2A, EPYC, ETV3, FAAH, FAM193A, FHIT, FKBP4, FLJ20712, FN3K, FOXD3, FRY, FSCN2, FSHB, GABRA5, GAMT, GAST, GCK, GID4, GIPR, GJA8, GLP2R, GORASP2,
GPC1, GPR173, GPR4, GPR6, GPRIN2, GREB1, GREM2, GRIA3, GRIA4, GTF3C5, H2AX, HEATR6, HEPH, HES2, HGC6.3, HLA-DRB4, HOXD3, HPF1, HPS4, HPS6, HSPA8, HSPB1, HTN3, HTR7P1, HUNK,
IARS1, IFT38, IGH, IGLV6-57, IL12RB1, ILKAP, INPPL1, INTS11, IPPK, IRGC, ITFG2, JAK3, KANK3, KLHL21, KRT35, LAMC3, LBX1, LDB3, LIME1, LINC00260, LINC00472, LRRC3, LRRC37BP1, LRRC42, LY6G6E,
LY9, LYZL6, MAEA, MAP2K5, MAP3K3, MAP3K6, MAPK4, MARCHF5, MARK4, MB, MC3R, MEX3D, MGAT4A, MIA2, MLL4, MPDZ, MRPL46, MRPS18B, MTHFD1, MYBBP1A, MYH15, MYH2, MYOT, NDST1, NEUROD4,
NFKB2, NFRKB, NGF, NKX2-5, NOTCH1, NR2F6, NTRK3, NUP42, NXF3, P2RX2, PACSIN3, PAWR, PCDHGA3, PDGFRA, PGLYRP1, PI15, PIERCE1, PITPNA, PIWIL1, PKD1P1, PKN2, PLA2G10, PLPPR2, POLL, POMC,
POT1, PPARA, PPCDC, PPID, PPP1R12B, PRKCG, PRKD1, PRPS1, PRRC2A, PSME2, PTEN, PVT1, PWP1, PYGM, PYGO1, RAD51, RANBP17, RAPSN, RECQL4, RERGL, RGS10, RGS14, RNF126, RNF44, ROBO3,
RPGRIP1, RPL13, RPL21, RPL23A, RPL41, RPL7A, RPLP0, RPS17, RPS19, RPS24, RPS4X, RPS6, RRM2, RRP7A, SAP30, SARDH, SBSPON, SHC3, SHH, SIGLEC6, SLC1A5, SLC25A16, SLC25A17, SLC27A5, SLC2A9,
SNAPC4, SNX29, SOD2, SPA17, SPAG11A, SPEF1, SREK1, SRPK3, SRR, SRRT, STK25, STX18, TAC3, TBC1D22A, TBCA, TEX14, TFDP3, THG1L, TMEM156, TMEM94, TNNI1, TNRC6B, TNXB, TOMM40, TPM2,
TRDN, TRIT1, TRMO, TRMT44, TRPC4, TSC22D4, TTC12, TUBA1B, UBAP2L, UBC, UCK2, UFSP2, UQCRC2, UTF1, VENTX, VPS39, WDR25, XPNPEP3, ZFR2, ZMIZ2, ZNF140, ZNF205-AS1, ZNF234, ZSCAN16, ZYX

Down-regulated or lower (300):
PHLDA1, MLLT10, RASSF8, FRMD4B, SMUG1, CRYGA, OR12D2, RPS13, LSR, SLC20A2, SLC6A4, AOC2, ZNF124, SH3BGRL3, LPCAT3, TLE5, ADGRV1, FGF13, ZNF460, GNAZ, RNF113A, AKR1A1, SNTB2, NCDN, THYN1,
WDR83OS, ATF5, TIA1, RPS12, TOX, LOC730227, TEDAR, COX16, CD63, H3-3B, SMG6, THTPA, ABHD6, SGK2, NDFIP1, TBR1, DRAP1, HOMER2, CACNA1A, LNPEP, IDUA, ATP6AP2, GHITM, PIK3CG, GABRG3,
HHIPL2, MVP, RESF1, MYG1, SPRYD7, PARD6B, RSU1, DHRS7, HLA-DMA, LMAN2L, TUBB2B, PIGT, LRRC8E, AGFG1, NDUFS6, MAGED2, HABP4, SOAT2, LAMP1, XIAP, DOCK5, COL4A4, WFDC8, NFS1, RAB8B,
FBXL2, OTUD7B, IMPA1, YIPF1, PRELID3A, RSRC2, NOS1AP, PDIA4, GPR39, RUBCN, FOXN2, COL17A1, TBC1D10B, ARL3, LRP10, RPS6KA4, USP47, FGF1, ABI2, ANXA2, B4GALT6, SHOX, PGS1, ALDH3A2, SLC52A2,
LSM12, CARD10, PAGR1, MAPK13, NPEPPS, EPN2, WIPF1, FAM110D, MYT1L, INPP1, FIBP, ITGA10, AGXT, IDS, LOC100507009, TCL6, PIM2, TBC1D2B, ZNF385D, ACADSB, ZFHX3, SF3B2, GATA3, SMAD4, RAD51D,
GOT2, NIPSNAP1, PPIEL, MRPS34, UBE2C, NDUFA2, MARCHF6, NUFIP1, ZNF365, PSD4, ADAM15, TMEFF1, KRT75, PPFIBP1, FNBP4, CUZD1, DNMT3A, PATZ1, ATF6B, LSM14A, ZNF8, JMJD7, STN1, TBC1D22B, RBCK1,
ATF7, HS3ST3B1, SBF1, CUL4B, COA1, ZNF324, DCAF1, GUSBP3, ZMIZ1, GRIN2C, EXTL3, STUB1, TMEM50A, CCNJL, USP11, KRTAP5-9, GCDH, NMNAT2, RUSF1, GPATCH3, TANC2, SLC10A3, SORBS2, PRKAB2, OR7E19P,
KDM4C, POPDC3, SKP1, CBY1, TNFRSF8, ENSA, NDST2, TASOR2, PRDX6, SCRN1, STARD13, UBN1, MECP2, DICER1, KIDINS220, POLDIP2, VIL1, PPP6R3, SPIN1, EGF, LINC00474, COL13A1, OR2H1, PTCD2, GNB5,
DDX49, SDF2, PRPF18, SDC1, ATG12, KRT37, PSEN2, AFF4, SP1, ATAD2B, NR1I3, DOLPP1, INPP5B, COA3, ST8SIA4, SF3B3, CHRD, RGP1, ZNF562, H4C5, RYK, DNASE1L1, HNF4G, SCRN3, LPXN,
HIPK3, TEX13B, GRM6, C3orf36, SLC1A1, GIGYF2, CRCP, MBNL3, CAPN2, RBM39, TTC9, SEL1L, PAK5, STXBP2, MGAT5, DEXI, TTI2, MASP2, POLR2J, BMPR1A, EIF4G2, PGRMC1, NOX1, PKIA, TTPAL,
CSTPP1, LIMA1, LARP4, BLTP1, ZNF208, IK, AMPD3, ABCB1, BMP8B, ESF1, CA12, SLC35G2, HTR1F, RAB38, PNLIP, SCAP, B3GNT1, CNTNAP1, H4C2, STX1A, UBA1, ZSCAN2, PLEKHA8P1, AP1B1, MBOAT7,
CSRP1, PPP2CB, B3GAT1, MEAK7, C1orf216, GTF2A2, ERC2, ITK, ARAF, NFYA, CLTC, LIPC, AP4S1, HDAC3, YIPF3, KCNC3, SLC39A8, ROS1, AAK1, PTTG1IP, SEC22A, ZNF484, KIR2DL1, SH2D1A, BATF
